LJP006 HEPG2 24H-NVP-TAE684-1.11
Homo sapiens, Enrichr library LINCS L1000 Chem Pert

Set type: genes differentially expressed after treatment with a drug or compound
Resource: https://clue.io/

Up-regulated or higher (27):
- CXCR4 (C-X-C motif chemokine receptor 4)
- TGFBR2 (transforming growth factor beta receptor 2)
- QPCT (glutaminyl-peptide cyclotransferase)
- RELB (RELB proto-oncogene, NF-kB subunit)
- ENO2 (enolase 2)
- POLD4 (DNA polymerase delta 4, accessory subunit)
- CBS (cystathionine beta-synthase)
- FOLR1 (folate receptor alpha)
- PFKL (phosphofructokinase, liver type)
- TRAK1 (trafficking kinesin protein 1)
- CYFIP2 (cytoplasmic FMR1 interacting protein 2)
- KCNK3 (potassium two pore domain channel subfamily K member 3)
- PDK4 (pyruvate dehydrogenase kinase 4)
- MARCKS (myristoylated alanine rich protein kinase C substrate)
- SLC7A1 (solute carrier family 7 member 1)
- TGFBR3 (transforming growth factor beta receptor 3)
- CHGB (chromogranin B)
- OPTN (optineurin)
- TXNIP (thioredoxin interacting protein)
- SSBP2 (single stranded DNA binding protein 2)
- FBN2 (fibrillin 2)
- CCNG2 (cyclin G2)
- MMP7 (matrix metallopeptidase 7)
- TTC3 (tetratricopeptide repeat domain 3)
- ERBB3 (erb-b2 receptor tyrosine kinase 3)
- ATP1B1 (ATPase Na+/K+ transporting subunit beta 1)
- PLBD1 (phospholipase B domain containing 1)

Down-regulated or lower (50):
TPX2 DCN CLIC3 UBE2C CDK1 DLEU1 S100A7 IGKV4-1 SPRED2 CCNA2 LRRC17 TRD S100A8 LAP3 CA2 RRM2 CLC SCG5 MCAM NCAPG PCLAF BIRC5 IGL CDKN3 CHI3L1
PLK1 SCGB2A1 LMO2 IGLJ3 RAB31 FGFR4 DBF4 MAGEA3 SPAG5 HOPX POSTN CEMIP KIF20A PBK ELN SERPINE2 MALL CENPU GGH COL1A2 SPARCL1 MAD2L1 ANOS1 EFEMP1 LTF
